Gene list: GSE106295 DKO Mm Heart
Species: Homo sapiens
Database: Enrichr library Diabetes Perturbations GEO 2022
Study: GSE106295
Set type: genes differentially expressed in disease samples or models against controls
Resource: https://appyters.maayanlab.cloud/#/Gene_Expression_T2D_Signatures

Up-regulated or higher (174):
HTR2B, PLAC1, SERINC2, CCL4, CLEC3A, FMOD, CLDN22, DKK3, ONECUT2, ST14, FRAS1, TMEM52, BUB1B, PPP4R4, TLR8, LRRTM4, DIO2, JPH4, GEN1, ZBP1, SLC22A14, RGS1, MYL7, TMEM163, KIF18B,
SP5, APBA2, PDE11A, RBP4, CLIC6, FCAMR, MANBA, CES5A, MYOC, HYDIN, TSKS, MGAM, CILP, GRM2, PPP1R1B, GP1BB, LGR5, DPP6, EQTN, A1BG, RNF180, NRIP3, JMJD7, AURKC, PGPEP1L,
TEKT2, SLC7A13, SLC25A31, EPYC, ANO2, SLC28A1, UGT1A5, CILP2, C2CD4C, NR1H3, TNFRSF11B, TFEC, LYZL4, PDGFRL, KCNA3, PLPPR4, C2CD4D, DDI2, TMEM198, CLEC4D, CBLN1, STYX, RNF39, KCNJ4, PHLDB3,
KRT18, HAAO, TGM4, KCNG4, CRP, P2RY10, BMP3, PAX5, NRSN2, SCN2B, PLA2G4B, RAB33A, HAMP, IGFLR1, TRPM6, TRPV1, MALL, MMP13, NANOS1, DCHS2, CIB3, ZCCHC18, IL22RA1, NR1H2, ADAMTS8,
SHOX2, SOX30, PRF1, PPEF1, GSTM3, GCOM1, DMP1, FMN2, UNC5A, MGAT5B, PTCHD3, PLPPR5, OTUD7A, CD226, GHRL, THBS1, SPP1, CLVS2, TOMT, CERS3, PCSK1, KLC3, NDRG4, TMEM215, USP29,
AIRE, CHAD, FOXL1, KCNC1, ROPN1L, SLC6A17, CDH1, EXOC3L2, UNC5C, EPS8L1, TMEM130, GPR176, MYBPHL, CAPZA1, DCDC2B, FGF12, MGARP, MYL4, ACOT12, COL12A1, TMEM132C, APOD, DNAH12, GSTA2, OOEP,
AGTR2, MSMP, GUCA1B, CFAP54, BEX2, CCDC15, SLC8A2, GPR20, MYBL2, DNASE1L3, SLC15A2, SPTBN5, LILRA6, SLN, A3GALT2, TAF9, TRIM69, MORN3, CACNA1I, GPR39, PRDM8, MLANA, MUC2, RNF182
